Retinoic acid_NCI-H460
Homo sapiens, Harmonizome dataset Tahoe Therapeutics Tahoe 100M Perturbation Atlas

Retinoic acid perturbation in NCI-H460 cell line (Tahoe Therapeutics)

Set type: drug perturbation
Association: gene-drug perturbation associations by differential expression of gene following drug perturbation
Measurement: gene expression by RNA-seq

Increased expression (100):
- PM20D1 (peptidase M20 domain containing 1)
- PDLIM5 (PDZ and LIM domain 5)
- KYNU (kynureninase)
- HSP90AA1 (heat shock protein 90 alpha family class A member 1)
- MYOF (myoferlin)
- ATP2B1 (ATPase plasma membrane Ca2+ transporting 1)
- ASPH (aspartate beta-hydroxylase)
- COL8A1 (collagen type VIII alpha 1 chain)
- GAPDH (glyceraldehyde-3-phosphate dehydrogenase)
- FTH1 (ferritin heavy chain 1)
- HSPD1 (heat shock protein family D (Hsp60) member 1)
- MCL1 (MCL1 apoptosis regulator, BCL2 family member)
- PDE10A (phosphodiesterase 10A)
- GRAMD1B (GRAM domain containing 1B)
- SMOC1 (SPARC related modular calcium binding 1)
- ZC3HAV1 (zinc finger CCCH-type containing, antiviral 1)
- TGFBR1 (transforming growth factor beta receptor 1)
- CD109 (CD109 molecule)
- DYNC1H1 (dynein cytoplasmic 1 heavy chain 1)
- IGFBP3 (insulin like growth factor binding protein 3)
- DOCK4 (dedicator of cytokinesis 4)
- EEF2 (eukaryotic translation elongation factor 2)
- CENPF (centromere protein F)
- TOP2A (DNA topoisomerase II alpha)
- VCL (vinculin)
- HSP90AB1 (heat shock protein 90 alpha family class B member 1)
- CTIF (cap binding complex dependent translation initiation factor)
- PCBP2 (poly(rC) binding protein 2)
- HNRNPA1 (heterogeneous nuclear ribonucleoprotein A1)
- COL5A2 (collagen type V alpha 2 chain)
- ARIH1 (ariadne RBR E3 ubiquitin protein ligase 1)
- SPTBN1 (spectrin beta, non-erythrocytic 1)
- SAMD4A (sterile alpha motif domain containing 4A)
- MSN (moesin)
- LDHA (lactate dehydrogenase A)
- P3H2 (prolyl 3-hydroxylase 2)
- ZSWIM6 (zinc finger SWIM-type containing 6)
- SH3KBP1 (SH3 domain containing kinase binding protein 1)
- DST (dystonin)
- PSD3 (pleckstrin and Sec7 domain containing 3)
- CREB3L2 (cAMP responsive element binding protein 3 like 2)
- PKM (pyruvate kinase M1/2)
- IFIT3 (interferon induced protein with tetratricopeptide repeats 3)
- APLP2 (amyloid beta precursor like protein 2)
- EZR (ezrin)
- HNRNPA2B1 (heterogeneous nuclear ribonucleoprotein A2/B1)
- CHD1 (chromodomain helicase DNA binding protein 1)
- ADARB2 (adenosine deaminase RNA specific B2 (inactive))
- ABL2 (ABL proto-oncogene 2, non-receptor tyrosine kinase)
- TBC1D8 (TBC1 domain family member 8)
- PLEKHA5 (pleckstrin homology domain containing A5)
- P4HB (prolyl 4-hydroxylase subunit beta)
- HERC4 (HECT and RLD domain containing E3 ubiquitin protein ligase 4)
- GNPDA1 (glucosamine-6-phosphate deaminase 1)
- CD55 (CD55 molecule (Cromer blood group))
- SLC39A8 (solute carrier family 39 member 8)
- INTS6 (integrator complex subunit 6)
- IFIT2 (interferon induced protein with tetratricopeptide repeats 2)
- RAD51B (RAD51 paralog B)
- CRIM1 (cysteine rich transmembrane BMP regulator 1)
- EEF1A1 (eukaryotic translation elongation factor 1 alpha 1)
- TPM3 (tropomyosin 3)
- MKI67 (marker of proliferation Ki-67)
- BMP6 (bone morphogenetic protein 6)
- ZEB2 (zinc finger E-box binding homeobox 2)
- RAB3B (RAB3B, member RAS oncogene family)
- SPTAN1 (spectrin alpha, non-erythrocytic 1)
- SET (SET nuclear proto-oncogene)
- EPHA4 (EPH receptor A4)
- NR4A3 (nuclear receptor subfamily 4 group A member 3)
- PRKN (parkin RBR E3 ubiquitin protein ligase)
- NR4A2 (nuclear receptor subfamily 4 group A member 2)
- SLC2A13 (solute carrier family 2 member 13)
- WWTR1 (WW domain containing transcription regulator 1)
- SMAD2 (SMAD family member 2)
- CTBP2 (C-terminal binding protein 2)
- PTEN (phosphatase and tensin homolog)
- NPAS2 (neuronal PAS domain protein 2)
- ENO1 (enolase 1)
- NR3C1 (nuclear receptor subfamily 3 group C member 1)
- NTN4 (netrin 4)
- COPA (coat protein complex I subunit alpha)
- FNDC3B (fibronectin type III domain containing 3B)
- ANXA2 (annexin A2)
- SQSTM1 (sequestosome 1)
- DCBLD2 (discoidin, CUB and LCCL domain containing 2)
- KTN1 (kinectin 1)
- AGTPBP1 (ATP/GTP binding carboxypeptidase 1)
- PHLDA1 (pleckstrin homology like domain family A member 1)
- RASSF8 (Ras association domain family member 8)
- PDIA3 (protein disulfide isomerase family A member 3)
- NCOR2 (nuclear receptor corepressor 2)
- NT5C2 (5'-nucleotidase, cytosolic II)
- NFAT5 (nuclear factor of activated T cells 5)
- BCAR3 (BCAR3 adaptor protein, NSP family member)
- RPS2 (ribosomal protein S2)
- RPL3 (ribosomal protein L3)
- GBE1 (1,4-alpha-glucan branching enzyme 1)
- ATXN1 (ataxin 1)
- B2M (beta-2-microglobulin)

Decreased expression (100):
FN1, HSPA5, PDE3A, ADAMTS6, CYP1B1, TPT1, PTMA, NAMPT, RBMS3, TMSB10, TM4SF1, RPS24, SMYD3, ADGRD1, PTPN12, NCKAP5, MDM2, RPL34, NALF1, SEMA3A, PLCB1, SOX4, HIF1A, SCD, TFPI2,
OGA, IGF1R, RPL26, RPS21, UNC5D, HLA-B, CACNA2D3, CTSL, SLC25A37, WSB1, AGFG1, SOX6, RPL12, CDH11, CANX, ABCA1, RPL35A, AGAP1, CTNND2, DHRSX, RPL23, RPS19, CDH13, OSMR, SLC16A6,
NPEPPS, KDM3A, BCAS3, SOD2, RAI1, PDE4D, PTGR1, SCN3A, PCBP3, ZMYND8, RPL36A, KIAA0825, MAML2, STC1, LIN7A, TMSB4X, DLGAP1, SEMA3D, INHBA, FOXC1, RPL38, NEDD1, AHNAK, CRLF2, IER3,
SRPK2, NF1, RPS16, RBM39, SERPINB2, PRSS23, NAP1L1, ANK3, ACSL4, VIM, RPL37A, PNISR, EIF1, S100A6, TRIM56, EIF4A1, WARS1, TFPI, GNGT1, TBC1D19, RPL31, SLC25A36, IFI16, PAN3, TOMM20
